Set: Rimonabant_NCI-H2030
Species: Homo sapiens
Database: Harmonizome dataset Tahoe Therapeutics Tahoe 100M Perturbation Atlas
Description: Rimonabant perturbation in NCI-H2030 cell line (Tahoe Therapeutics)
Set type: drug perturbation
Association: gene-drug perturbation associations by differential expression of gene following drug perturbation
Measurement: gene expression by RNA-seq

Increased expression (100):
PM20D1, PDE4D, HSP90AA1, PABPC1, ACTG1, SEMA3C, WWOX, FTL, TMSB10, ITGB1, FLNA, BICC1, NRG1, AKAP12, TXNRD1, CMIP, NEDD4L, TFPI2, CYP24A1, EDIL3, BMP6, CYP1B1, RPS21, SLC38A2, ITGA2,
KYNU, GRAMD1B, GLIS3, SMAD2, NCEH1, PFN1, SRGAP1, PDE8A, MYOF, PTPRG, FAM107B, HMGA1, RPS19, NQO1, SPIDR, MBNL1, TBC1D8, MRTFA, IGF2, PDE10A, USP3, RPTOR, LAMB1, MTHFD2L, ZNF277,
UBASH3B, SRGN, ATP5F1E, PRKDC, NPC1, NUCKS1, EGR1, TPI1, FHIT, MKLN1, ASPH, ATP2B1, RAD51B, RSPO3, PPP3CA, OSMR, LGALS12, CEMIP, PPDPF, BIRC3, IGF1R, EPGN, ATP5F1B, DDAH1, ENAH,
LAMA5, GLS2, CITED2, CNKSR3, LRMDA, DDX5, ACACA, NR4A2, PABPN1, PDLIM5, SERF2, CDH4, DOCK4, ATP11A, NTN4, LARP4B, NFKBIA, ADGRG6, GPR39, ANKRD17, PLS3, IGFBP4, DST, SOX4, SLC6A6

Decreased expression (100):
ERO1A VIM IGFBP3 RPS27A COPA UBC PYGL GAPDH CXCL8 PTMA PDIA3 P4HB HSP90AB1 ARIH1 EIF1 WAC TPM3 BIRC6 SOD2 GLG1 KIF5B GBE1 TOP2A RICTOR GOLGA4
ENO1 SEC31A HLA-B HLA-A RSF1 NOP58 CFDP1 TPM4 ADAM17 KDM3A HNRNPC TBL1XR1 APP NPM1 RAB1A S100A6 P4HA1 SRP54 IL6 AHNAK YY1 HSPA9 IER3 HLA-E RABGEF1
EEF2 BHLHE40 GGNBP2 ELL2 KCMF1 SLC2A3 ZFAND3 MATR3 DNAJC5 RNF216 SQSTM1 GRB10 RHOA SEPTIN7 ITCH ARL6IP1 SBF2 ARF4 CD99 HSP90B1 PPP1R15A HNRNPA1 SAMD4A DENND5B ACBD3
CCL5 PTPRJ MARK3 SREBF2 PPP1CB FBXL20 NUMB DYNC1LI2 HIBADH TANC2 XRCC5 MLLT10 CALR TAF15 DHRSX CALU KCNMA1 ASH1L CBFA2T2 PIP5K1A HNRNPU SEC23A RPS8 MED13 NUP98
